Screen: Cell-essential genes in Kuramochi
Species: Homo sapiens
Database: BioGRID ORCS
Description: To identify gene hits at an FDR < 0.05, ORCS estimated FDRs for the CERES Avana dataset using customized gold-standard positive and negative sets of genes. The custom positive set included genes essential in at least 90% of cell lines in both the CERES Avana dataset (PMID:29083409) and the 10 lines included in Bertomeu et al. (PMID:29038160). The custom negative set included genes essential in zero cell lines from one of the two datasets and in <=10% of the other dataset.
Cells: Kuramochi (Ovarian Cancer Cell Line)
Setup: Timecourse, 21 Days
Phenotype: cell proliferation
Library: Avana (CRISPRn, knockout, Cas9)
Format: Pool, negative selection
Genes scored: 17670
Analysis: CERES
Hit criterion: Score.2 (FDR) < 0.05
Study: Meyers RM (2017), PMID 29083409

Hits (1879):
RAN, SARS1, COPB1, PSMD14, DONSON, PSMD7, PSMB3, TXNL4A, SNRPD1, CDC45, PSMA3, EIF2S1, POLR2L, SMU1, CHEK1, RPL23, SNRPF, WEE1, CDC5L, FAU, EEF2, SNRNP200, CDC123, RPL4, PSMA6,
SF3A1, LSM2, ATP6V0C, RPS6, DBR1, FARSB, GINS2, PSMA2, POLR2J, POLR3A, ZNF830, RPL37, HNRNPK, SNRPB, RPS13, BUB3, SNRPA1, PSMA1, RRM2, YARS1, SNU13, PHF5A, CHAF1B, NCBP2, CHMP6,
XAB2, KPNB1, CDC27, ETF1, RPS9, PSMB5, RNGTT, GINS1, PRPF19, SPC24, PCNA, RPL9, RUVBL1, PSMA5, DPAGT1, LTO1, ZMAT2, RPS11, PSMB6, RRM1, ANAPC11, PRELID1, WDR43, UTP15, COPB2,
POLR2I, NSF, DNAJC17, LUC7L3, POLE2, PAFAH1B1, SBDS, MYC, VPS25, CDC16, NUDT21, CLTC, ANKLE2, NEDD1, XRCC6, ATP2A2, SLC39A7, POLR2A, SUPT6H, RPS29, RPS20, ORC6, SF3B3, AARS1, INTS9,
PSMA4, UTP4, SRSF2, PSMD3, WBP11, CDK1, RACK1, POLR1C, KARS1, CHMP2A, PSMD6, NIP7, ALG11, CDC23, BRF2, EIF3A, PRPF8, CCT3, RPL12, EIF5, VCP, USP5, SFPQ, SBNO1, HAUS1,
HNRNPH1, PLK1, NARS1, SDE2, PRIM1, RPLP0, POLD3, POLR2E, RBM25, PSMC5, SF1, POLE, ATP6V1A, CDK7, ALG2, PRPF31, DHX8, GEMIN5, COPA, ELOB, SAP30BP, ANAPC4, KIF18A, GSPT1, ATP6V1F,
CDT1, UBL5, ECD, RNPC3, RPL18, XPO1, YJU2, SS18L2, CCT4, TUBB, WDR5, RUVBL2, TBC1D3C, TARS1, SMN2, EIF3B, RPS24, PSMD11, POLR2D, RPA1, EIF4A3, NUP93, POLR2B, SRSF3, SNAPC1,
HSPA5, RPL10A, PPWD1, DDX49, U2AF2, NXT1, SF3A2, SF3B5, LRR1, NCBP1, NPLOC4, ATP6V0B, CDC6, CENPW, AQR, KIF11, ACTL6A, INTS11, RPAIN, RSL24D1, SF3B4, CDCA5, PRPF38A, TRMT112, CENPK,
RPL17, CDC20, MAK16, PSMC6, RPL11, CARS1, GPN3, CDK2, PFDN2, MTREX, DDX41, RPL14, DDB1, RFC2, CIAO3, ERH, EIF3G, RPS28, RPS15A, PSMB4, PDRG1, WDR82, UTP20, SACM1L, DUT,
ZNF407, RPS17, CCT2, COPG1, RPL3, GPN1, NAPA, TIMELESS, RPL27, PSMC3, POLR2C, LSM8, ZNHIT2, SART3, SNRNP70, NCAPG, RPLP2, PUF60, RPL24, PHB1, PTPN23, YPEL5, TUT1, NACA, HSPA9,
SNRPE, RPL19, KANSL3, ANAPC2, USP36, GTF2B, COPS6, INTS3, TOP2A, NUTF2, DHX37, IARS1, ESPL1, POLR3D, DHDDS, HSPE1, THAP1, UFD1, BUD31, SNW1, LSM7, GINS3, UBE2N, NDC80, SRP14,
CTDP1, PPP1R12A, ISCU, TSR1, PSMA7, TTC27, BUB1B, DDX56, SNRPD2, MMS22L, UBTF, GARS1, ISY1, DHX15, TXN, POLR1A, SLU7, WARS1, MED30, NFS1, SNRPG, RPS3, DYNLRB1, NUS1, RPL32,
MTBP, DYNC1H1, POLR3K, CLNS1A, POP5, SEC13, TCP1, DAD1, TICRR, PSMD2, GTPBP4, RBM22, PHB2, RPL31, NOL10, EXOSC8, ARL2, FERMT2, FCF1, SRSF7, POLR3B, TRAPPC4, BYSL, RPS19, NUF2,
FBL, CCNA2, QARS1, SMC2, AIRIM, THOC7, MED11, NUP43, HARS1, PFDN6, PCF11, RBBP5, RPS16, NUP133, SEC61A1, RPL7A, CDC42, PSMD4, CSNK2B, UBC, ST20-MTHFS, IK, PSMG4, MARS1, SF3B1,
DDX47, RABGGTA, PHAX, TRAPPC1, INTS1, SNRPC, CPSF4, RPL15, EIF3I, PMPCA, AFG3L2, UBAP1, PPP1R8, POLR3H, RFC3, IMP3, NOP58, RPAP1, RACGAP1, TRAPPC3, SPOUT1, TRIAP1, CHAF1A, VARS1, EFTUD2,
CWC22, SNRPD3, CHERP, NUP98, HNRNPC, RMP64, RBM39, PSMD1, TRAPPC8, CTCF, RABGGTB, DDX10, TRNT1, NUP85, RPS27A, MCM2, CIAPIN1, SRP54, WDR7, ESF1, CDC7, YARS2, DDX55, NEDD8, TSG101,
DDX54, INTS5, GINS4, GTF2A2, CENATAC, WDR12, RRN3, CDK9, EIF3D, GPN2, CRNKL1, EIF3CL, MDN1, POLR3F, ARCN1, TIMM10, RPL13, IPO7, MCM5, MED8, SNRNP25, NRDE2, RRP12, MTOR, XRCC5,
SEC61G, SUPT5H, BRD4, NOC3L, ATP6V1B2, PSMD13, NAA50, EIF3E, PAK1IP1, EIF2B2, RPL23A, TBCD, BORA, DDX24, H2BC11, GRPEL1, TANGO6, ZNF207, SMG1, SNRNP35, RPL7, THOC1, RPL18A, SLC7A6OS, MCM7,
WDR74, RPS3A, TBC1D3H, TBCC, DTL, MED6, PRELID3B, SGO1, IARS2, RPL27A, RAE1, ATP6V1E1, NELFB, CDK11A, ZPR1, PDCD11, COG3, AK6, ATP6V1G1, POLD1, LSM6, COPZ1, BIRC5, SYS1, WDR75,
RPAP2, SSU72, TOPBP1, RPL5, RPS23, RPL8, BUD23, U2AF1, MIS18A, KRI1, NXF1, KIN, RAD21, CKAP5, CTNNBL1, CLP1, SRSF1, POLR2F, POLR2G, ZBTB11, CENPN, VPS37A, RNMT, NUP88, PRPF4,
CIAO1, SNAPC2, MMS19, PSMB2, SNAPC5, NLE1, CNIH4, SRP72, SF3A3, SOD1, USP8, RPL36, CPSF2, NOC4L, RBBP8, WDHD1, RFT1, TMED2, SRFBP1, ELL, RPS18, RPP40, DYNC1I2, TAF6, ANAPC1,
PPP1R10, VMP1, RPS14, PAX8, CENPH, CAPZB, RPA3, RCC1, SNAPC3, RPL35, DHX33, MED4, RPL38, TOMM22, RPA2, NSA2, PWP2, SNRNP27, TUBGCP2, POLR2H, DNM2, UPF1, LONP1, NUP205, TFIP11,
SON, ESS2, CCNE1, CIAO2B, BMS1, CCNH, RPN1, PREB, U2SURP, XRN2, SSRP1, PSMC2, SUPV3L1, MCM6, PMPCB, ABCE1, IPO11, CSE1L, KAT8, CCDC174, GTF2E2, HSPE1-MOB4, NIFK, RPS8, EIF2B4,
ANAPC5, PLRG1, NOP2, CFAP298, PAM16, SIN3A, SINHCAF, FOXD4, POLR1F, IMP4, GPS1, TNPO3, CDCA8, POLR2K, RBM8A, URB1, PCBP2, NAT10, LYRM4, STX5, ARMC7, RBM19, COPS5, CRCP, HEATR1,
PSMC1, SUPT16H, MED17, EP400, BANF1, EIF3H, TAMM41, RPL26, RBM17, NMD3, URI1, TRRAP, ARIH1, ALG1, EIF3M, RANGAP1, TRAPPC11, TAF1C, POLA2, KRR1, UTP3, POLR1B, H2BC13, SMC4, RPP30,
EIF3F, SKP2, GTF2E1, DPH3, SMNDC1, ATP6V1D, POLR1H, GBF1, SEH1L, COPS3, EIF4E, WDR70, EFL1, ZC3H8, PI4KA, RPLP1, HAUS6, LSM3, PPP1R2, SF3B2, SMC3, TPR, SENP6, EIF2B3, NOP14,
ZMAT5, EIF1AD, MFAP1, WDR55, COPE, HGS, EEF1A1, HSPD1, ARGLU1, NRF1, NELFA, PRPF6, NOP56, NUP107, EPRS1, MASTL, AFG2B, SMARCB1, CUL1, TAF5, AURKB, YRDC, PARD6B, PAXBP1, CPSF1,
VHL, CACTIN, VPS28, NPAT, PRPF38B, AHCTF1, RFC5, PES1, RPL6, MIS18BP1, RBMXL1, MAGOH, HYOU1, NUP160, PSMG3, SRSF11, AURKA, SAE1, SYMPK, VIRMA, CDC73, EIF6, UPF2, KIF23, GOSR2,
RPP21, GGPS1, NVL, SKA1, TAF8, CCNB1, FIP1L1, POLD2, NOP9, SPC25, EXOSC6, H2BC6, CNOT3, BANP, GLE1, TTI2, AATF, SCFD1, INTS7, KRAS, NUP214, EEF1G, TRAPPC5, ZCCHC9, KANSL1,
ITGAV, RPS2, EBNA1BP2, CENPT, H2BC4, TMEM258, SNUPN, CHCHD4, ATR, TBCB, NFYB, RRP7A, WDR3, EIF4A1, HAUS3, GTF2A1, ECT2, RPS15, TPX2, TIMM23, MNAT1, DHPS, YKT6, GRWD1, RAD9A,
SKA3, ELP5, COPS4, DCTN2, NOP10, GPX4, RAD17, NUP62, DCTN5, PMF1, PDCD2, STX18, PELP1, ABCF1, NOL8, NOB1, THOC5, AFG2A, TUBGCP3, PPP4C, MLST8, MECOM, RANBP2, DDX23, GUK1,
DDX20, SNAPC4, KANSL2, GJA3, UBR4, CHMP5, DCTN6, HAUS5, HINFP, FBXO5, HAUS4, E2F3, INTS4, RIOK1, PPIL4, SRRM1, PPIL2, DDX18, APC, TBCA, RPS25, RPS12, SYF2, DARS1, RBBP6,
GEMIN6, RPL34, PRMT1, USPL1, YAE1, CSTF3, CINP, UBA2, PAF1, RPS7, PRC1, CMTR1, MVK, UBE2I, MAD2L1, RIOK2, NMT1, PSMD12, ELP3, COPS8, PELO, SRP68, IPO13, LSG1, PPARGC1B,
ACTR2, H2BC14, MCM4, EIF2B5, CCNK, GTF3A, CPSF3, PNPT1, RPAP3, ATP6V1C1, RPL37A, SAP18, PPIL1, TTI1, RPTOR, METTL16, ELAC2, SPCS3, RPS5, USP14, EIF5A, JAZF1, TUBGCP4, TBL3, SFSWAP,
ZC3H18, SMARCA4, LETM1, ELP6, SNF8, EIF2B1, ATP6V1H, INTS2, MCM3, SRP19, TOP3A, GTF2H1, RPL17-C18orf32, ZNF236, SOD2, RPSA, CDC37, TONSL, RFC4, EXOSC7, LTV1, TXNL4B, PCBP1, PPAN, PRPF3,
COPS2, ALG14, RBM48, CCT6A, YTHDC1, MED26, SHQ1, DIMT1, NOL6, PPP1R15B, TSPYL5, DDX39B, DNM1L, PIK3C3, DTYMK, NUBP2, HECTD1, PSMG1, RPP14, ACTR10, E4F1, OIP5, CHMP7, NOP16, UQCRH,
GTF2H4, CSNK1A1, NCAPD2, VPS41, SRBD1, NFYC, PPP1R7, LSM4, CCT8, WDR18, OSBP, GGTLC2, WDR26, RRS1, DDOST, PDCD7, GNB1L, WDR77, RSL1D1, UTP18, DDX11, TAF10, ZNF559, MED22, DSN1,
DDX42, LENG8, TLN1, ST20, ROMO1, PSMD8, TGS1, SLC35B1, NUBP1, ERCC2, SART1, UTP6, SNIP1, RPS27, BRF1, GEMIN4, YY1, MAT2A, BUB1, TMA16, ACTR8, FAM25G, TTK, IPO9, BRIX1,
TINF2, KTI12, METAP1, EXOSC3, DCTN3, SAP130, PPP1R11, NUP54, NUP153, KAT5, SEM1, NAA35, GRB2, NAA15, UBE2M, ELP1, ILK, DHX16, TIPIN, PSMG2, TERF2, NOL11, OSGEP, PABPN1, HYPK,
TUBA1C, ZBTB35, FGF10, RNF8, GNL3, CCDC86, CPSF6, SF3B6, KDM2A, SDAD1, PSMB7, RGPD6, PRMT5, EMC3, INCENP, CDC26, POLR3E, KRABD5, VPS51, ARID2, HIRA, HMGCR, PHF23, RRP15, TOP1,
VPS13D, MAN1A2, SPCS2, FTSJ3, TMED7, NDOR1, COG1, TELO2, ALDOA, CEPT1, ICE1, HMGCS1, SPRTN, MED18, EXOSC2, GMPPB, ILF3, NELFE, HNRNPM, CTR9, EMC7, PDS5B, SETD1A, EXOSC10, TUBGCP5,
PCID2, EPN3, MRPL4, GMNN, GAPDH, RPN2, DMAP1, SMARCE1, TMED10, VMA12, HAUS8, UBA52, KNL1, TIMM9, STRAP, TTC1, FARSA, HNRNPU, CCDC59, CHCHD1, H2AC4, NOPCHAP1, TPT1, BDP1, DDX6,
SNAP23, EIF4B, LSM5, ACTR6, MCRS1, PPP2R1A, MEPCE, TSEN54, BCAS2, MRPL21, UBE2H, PRPF40A, PSMC4, SMG5, GTF2F2, DDX51, MTPAP, KMT2A, ORC1, COG4, EIF3J, TOMM40, INTS8, RBM28, MPHOSPH10,
EIF1, BUD13, POLR1E, CDC40, BCL2L1, TSEN2, H1-4, MRPL33, CEP43, SEC16A, RPS10, PNN, CEP131, UBA5, GOLGA6A, LARS1, CCT5, ATP5F1A, MCM3AP, EXOSC4, DLG1, UFM1, TEX10, TAF7, PNO1,
STRIP1, HAMP, METTL3, PPP2R3C, VPS18, EXOSC5, TOMM20, CTU2, CHMP3, WDR25, RNPS1, VPS33A, NOL12, METTL14, BCLAF1, MED7, CHD4, AQP7, NCAPD3, POLR3C, MIS12, SRSF10, RAC1, NUDCD3, ZCRB1,
EEF2KMT, EIF5B, DDX19A, MED19, FAM32A, NAE1, H2AC20, PARD3, SRCAP, NCKAP1, OR4F4, ANAPC15, NOL9, NOP53, EXOC5, EWSR1, RMI1, USP37, DDX19B, CRKL, UBE2L3, NCAPH, WDR46, CSTF1, KCMF1,
PDCL, SMG6, RTF1, EXOSC9, MRPL38, PPP1CB, H2AC8, YEATS4, TFRC, ARFRP1, NUP50, ARPC4, ACTB, MAD2L2, MRPL57, RARS1, SNRNP48, HNRNPL, YEATS2, IFITM3, STRN, SPDL1, PWP1, PXN, RBX1,
H2AC12, BNIP1, DDX52, ANLN, ARGFX, PSME1, ATP5MF, GTF3C1, H2BC3, DIS3, PTK2, H3C15, NSMCE3, NKAPD1, TIMM13, TPP2, ANKRD20A2P, TARDBP, FXN, H2AX, MRGBP, MRPL45, VPS29, GABPA, MGAT1,
PSMB1, ZNF254, NHP2, THOC3, PSTK, RPL7L1, HDAC3, AKIRIN2, PLK4, CFDP1, ANAPC10, SARNP, GLRX3, CCT7, CYCS, SUDS3, OTOP1, FEN1, WNK1, UBA3, PRDM10, PTPMT1, OR1J1, MED28, CRLS1,
PABPC1, TUBGCP6, IFITM2, CENPE, ZNG1E, HMGN2, TAF1B, ATP5F1B, NOL7, ACO2, CENPA, TCOF1, RPL36AL, EIF2S2, AGAP6, ZNF492, NCAPG2, GAR1, ILF2, COX5A, CUL2, PRRC2A, DHX38, MEN1, MED20,
ASH1L, MZT1, SDC1, RAD51, PGAM1, CEBPZ, WDR33, SRF, THAP11, H4C1, NOLC1, DYNLL1, GNL2, PPP6C, NUMA1, PTCD3, NCAPH2, THG1L, MRPL43, DNAJA3, LRPPRC, H3C1, H2AC13, MED1, PGS1,
VRK1, DENR, CXXC1, MRPL27, DDX59, EIF4G1, ALG1L1P, SUMO2, ZFC3H1, SLBP, ZNG1B, RBM14, REXO2, ZNF317, RCL1, C9orf78, RPP38, SASS6, H2BC10, ARRB1, UTP23, ATP5ME, DDI2, DNAJC11, RBM42,
SKP1, NUDC, SRRT, CNN2, PFDN1, CDK12, NPB, NSRP1, RIF1, SMC5, URM1, PPRC1, NAA25, ATXN10, MIMS1, CWF19L2, POP1, ZNF574, AAMP, ATP5F1D, RTF2, NUCLEOLIN, UTP11, COX7C, ASH2L,
TIMM44, DNAJC8, USP39, RRP1, RBBP4, TRMT5, PPIE, SRP9, MRPS35, FMC1-LUC7L2, NDE1, TRA2B, TMED8, GTF3C2, RPF2, ALYREF, VAC14, WTAP, SKIC8, ABCG1, CWC27, DPY30, FDPS, NBEAL1, LRRC37A3,
PRP4K, SMARCA5, TXNRD1, VPS35, MRPL12, MAEA, NAA20, PGD, RTCB, ISCA2, POP4, AP2M1, DEK, PDPK1, ISG20L2, CUL3, OSTC, SUGP1, ZNF217, DCTN4, RNF20, RTTN, MRPL10, ICE2, SUPT4H1,
BTF3L4, RRP9, SLC25A3, PKM, AP2S1, CEP192, MRPS21, ELP2, FIG4, RHEB, OR7D4, COG2, GALP, TUBA1B, CHMP4B, GTF2H2C, ZFP90, SNRNP40, HJURP, ATRIP, GTF3C5, OR1E2, ACIN1, KLF5, RICTOR,
TRAIP, MVD, FNTB, KLHL11, ADAR, CENPC, TAF1D, NAF1, NUCB1, TPRKB, WDR1, YBX1, MAPKAP1, DNAAF10, TNNT2, POGZ, INTS6, OR5K2, BRPF1, ATP5F1E, NBPF3, PHF12, SLC39A10, ASB4, ERCC3,
PLAA, PISD, UNC50, ACTR1A, MYBBP1A, MICOS10, RPL41, ZNF676, SRRM2, BOP1, MRPL49, WDR24, MRPL39, ATP6V0D1, TARS2, ANAPC13, MRPL55, RPS19BP1, ZNF382, LIN54, MIOS, ZNF468, RAD51C, INS, POLRMT,
DNMT1, MED21, CHMP1A, NDUFS5, CDIPT, LSM11, CFD, SPTSSA, BAP1, SETD1B, CRIPTO, RNF14, LCE1C, PPP4R2, TFB2M, MCL1, RTRAF, H4C2, ZNF442, MRPS18B, RTN2, SURF6, XPO5, ARPC3, GET3,
ZNHIT3, TSFM, EXOC7, IFT70A, TUBB8, RNF168, MED31, SLC25A28, PPY, ARL4D, MED9, SEPSECS, DNAJC19, VPS52, NUP155, KIF18B, TTF1, DDX27, ITGB5, E2F6, COG8, MRPS12, GFER, SMC6, PYM1,
TIMM29, TSEN34, PDAP1, ERAL1, EIF4G2, NPM1, LIN9, DNAJC9, MRPS23, PKMYT1, H2BC5, NDUFA6, MRPL34, H2AC7, SRPRB, PIK3R4, MRPS24, FAM86B1, CCDC9, NRBP1, CHGA, ORC4, EXOC2, H2BC15, ELOF1,
MRPL41, POTEG, MRPL53, NHLRC2, GTF2H3, UBR5, SDHD, CHORDC1, RBAK-RBAKDN, MSL1, MOG, TSC22D2, TMEM170B, SAMM50, TAF2, UBE2J2, AARS2, KMT2D, WDR73, LINC02909, EEF1B2, DDX17, SYT1, HMGB1, PFDN5,
ZNF284, XRCC3, MOCS3, GTF2F1, ACTR1B, PPHLN1, TERF1, EXOC1, PTPA, SEC61B, TBP, BRK1, RPE, AGAP5, METAP2, EPOP, RANBP9, NOM1, RASSF8, RRP36, NAPG, ZNF253, PDE12, ARID4B, C19orf53,
NUP35, DICER1, WSCD2, BRD2, CCAR1, EXOC4, KLC2, ZBTB17, PUM1, UFL1, H1-2, FAM229A, MED10, USF2, SULT1E1, NSMCE1, C8orf33, TBCE, MRPL32, HUS1, MRPS7, TOR2A, MKNK1, OPA1, H2AC6,
MRPS22, CYFIP1, HSP90B1, STARD7, DACH1, TICAM2, H3-5, COX17, PI4KB, KRTAP4-2, SCAP, MRTO4, MRPS18A, RPL29, H1-1, PTPN11, LIN52, MRPL16, ATL2, STIMATE-MUSTN1, MYADM, CKS1B, PPP1CA, MRPS9, H4C5,
CSDE1, RTEL1, EEFSEC, DCTN1, NFYA, CLSPN, REV3L, MRPL2, LTB4R2, RFC1, GTF3C6, SARS2, TUBA1A, SLC7A8, UQCRFS1, STIL, MYO1H, ZRANB2, PPA1, FAM193B, DOHH, TIMM22, PRPF18, GSDMA, MBTPS1,
ELP4, SUGT1, MRPL14, TRIR, DDX21, DDRGK1, RPL13A, CSNK2A1, HARS2, MDC1, EXOC3, TREML2, BMAL2, INTS10, PC, VARS2, CDCA3, TOE1, MCMBP, HSPA8, CADM4, GFM1, CWC25, ATF4, MRPL35,
ATP5F1C, MRPL18, FNTA, BCAR1, COX5B, MST1, POU5F1B, VMA22, H3-3B, CDKAL1, OR2T3, MARS2, MRPS16, HOXD13, SOX5, KRT17, SLC25A26, RAD51D, RREB1, ATP5PB, PPIA, HLA-C, MRPL15, DPY19L2, H2BC12,
DHX36, C1QTNF4, BRCA2, OR6F1, RPL35A, DDX46, CYC1, USP10, EID2, MRPS27, SRPRA, TUSC3, EXOC8, EIF3L, OR7A10, H4C3, H2AC11, ETFB, EEF1E1, TMEM184A, PNISR, NAGLU, H2BC7, RNF40, YAP1,
UBA6, CDAN1, DSCR4, C6orf15, LST1, LOC7795, INTS13, BRCA1, SPATA31A6, MRPS34, POMP, RPF1, CROCC, GTF3C4, C3orf38, ATXN7L3, CDYL, EXOSC1, C19orf25, TULP1, ZNHIT6, ACTR3, TFG, LARP1, PRPF39,
PLA2G10, ATP10B, VPS16, INTS14, STAT5A, FSAF1, ARPC2, PPM1E, PABIR1, LURAP1L, TRAPPC2L, GRSF1, BRD8, INTS15, SOCS3, NPEPPS, RANBP3, STT3B, LRRC37B, SECISBP2, UBB, ZW10, EMC4, IGSF5, NUMBL,
KRT10, CASC3, PIP5K1A, BET1, NGLY1, TADA2A, C1QBP, CENPP, AHCYL1, VEZT, MT2A, FDFT1, MRPL3, TTF2, FARS2, STON1-GTF2A1L, IRAG2, RIPK1, ZMIZ1, UBXN4, MRGPRG, MRPL54, RAD52, MYBL2, TFAP2A,
CTNNB1, NUDT4, ITGB7, PCNX3, CHD8, SAMD4B, PLEKHG3, TUBG1, TEDC2, IDH3A, EIF5AL1, CMKLR1, SLTM, MAX, COXFA4, MRPS5, PRKRA, TTC4, SLC39A9, ZSCAN20, MSTO1, SPDYE1, ZNF728, POLE3, CTDNEP1,
SNRPB2, GEMIN7, ATP5MG, DAP3, RPL28, KIFC2, ABT1, URB2, BTBD9, PALM, MED27, H2BC18, CHTF8, H4C4, ZFP69B, SDHAF2, CLPS, DET1, COG6, MTG2, DR1, GRAMD1A, BCAN, CHCHD2, KIF20A,
RNF5, ZC3HC1, GABPB1, NUP58, TMEM41B, MRPL20, MRPS10, PKN2, BAK1, WAC, PDCD6, COQ4, SCRT1, GTF3C3, INO80, IL12RB2, SSH2, RAB7A, SPAG5, CTAGE9, YPEL1, WAPL, FGFR1OP2, GCN1, RHPN1,
NDUFAF3, PIK3CB, NOC2L, OST4
